Gene list: CPC007 VCAP 6H-BRD-K44878494-10.0
Species: Homo sapiens
Database: Enrichr library LINCS L1000 Chem Pert
Set type: genes differentially expressed after treatment with a drug or compound
Resource: https://clue.io/

Up-regulated or higher (11):
- NENF (neudesin neurotrophic factor)
- ZNF821 (zinc finger protein 821)
- DTX2 (deltex E3 ubiquitin ligase 2)
- ZNF83 (zinc finger protein 83)
- CRK (CRK proto-oncogene, adaptor protein)
- ITGB8 (integrin subunit beta 8)
- EZH2 (enhancer of zeste 2 polycomb repressive complex 2 subunit)
- IER3IP1 (immediate early response 3 interacting protein 1)
- DKFZP434A062 (uncharacterized LOC26102)
- IDS (iduronate 2-sulfatase)
- PRDM5 (PR/SET domain 5)

Down-regulated or lower (14):
- CCDC144A (coiled-coil domain containing 144A)
- HADHB (hydroxyacyl-CoA dehydrogenase trifunctional multienzyme complex subunit beta)
- ACTL8 (actin like 8)
- CASKIN2 (CASK interacting protein 2)
- APOE (apolipoprotein E)
- GATA3 (GATA binding protein 3)
- ASPN (asporin)
- PLS1 (plastin 1)
- ERAP1 (endoplasmic reticulum aminopeptidase 1)
- CALM1 (calmodulin 1)
- EPB41L2 (erythrocyte membrane protein band 4.1 like 2)
- AAGAB (alpha and gamma adaptin binding protein)
- IDH2 (isocitrate dehydrogenase (NADP(+)) 2)
- ABCA1 (ATP binding cassette subfamily A member 1)
